PDPK1 knockdown 96h A375
Homo sapiens, Enrichr library L1000 Kinase and GPCR Perturbations

Set type: genes differentially expressed after knockdown, knockout, mutation or overexpression of the named gene
Resource: https://clue.io/

Up-regulated or higher (300):
A4GALT, ADAM20, ADAMTS12, ADAMTS13, ADAMTS20, ADGRB1, ADGRV1, ADRB2, ADTRP, AGBL3, AGFG2, ANXA2P1, AOC4P, AP3S2, ARFGAP3, ATP6V1C1, AXIN1, BIRC2, BMP10, BNC1, BTNL3, BTRC, C1QTNF1, CADM3, CAMK2A,
CAMKMT, CAPN11, CARMIL1, CBX5, CCDC30, CD1B, CD6, CDC14B, CDH8, CEBPD, CEP41, CFAP44, CHRNA6, CKMT2, CLCA1, CLXN, CNNM1, COBL, COX10, CTAG2, CTAGE1, CYP11B1, CYP2D6, CYP4A22, CYRIA,
DCLRE1C, DDR1-DT, DIPK2B, DLEC1, DMD, DNAH6, DNAI2, DNAI4, DNAJA4, DRC9, DRD3, DSCR4, EFR3B, EML2, ERCC4, FAM204A, FARP1, FBXW10B, FGF23, FGF5, FGFR4, FLJ11292, FRAS1, FRMD1, FRMPD4,
FSHR, FTO, FZD10, GABRA3, GABRA4, GABRG2, GCC1, GFM1, GJA8, GLP1R, GNAO1, GNAT2, GNB3, GNG13, GOLGA6A, GOLGB1, GOT1, GPATCH4, GPER1, GPR176, GPR21, GPR32, GPR45, GRIN2A, GRM5,
GTPBP1, H2AC4, H2AC6, H2BC13, H3C12, HBD, HCFC2, HECTD4, HES2, HRH4, HTR1E, HYDIN, IBA57, IFNA1, IFT27, IFT74, IFT88, IL1RAPL2, IL25, INSL5, IRF3, ITGAV, JHY, KATNIP, KCNA1,
KCNJ14, KCNJ5, KCNMB2, KCNQ3, KCTD20, KDM6B, KIF25-AS1, KIR2DL4, KIR2DS4, KLHL1, KLHL24, KLHL4, KLK15, KLKB1, KXD1, L3MBTL1, LARP6, LDB3, LGALS14, LGI2, LMBR1L, LOC100505960, LOC100507424, LOC157562, LPAL2,
LRIG2, LTA4H, LUZP4, MAP2K4, MAPK11, MARK3, MARK4, MATN1, MC5R, MCF2L2, MED25, MID2, MKRN7P, MOGAT2, MON2, MSI1, MTNR1A, MTOR, MYO7B, MYOZ3, N4BP2L2-IT2, NCKIPSD, NCOR1, NEU2, NEUROG2,
NGF, NOX3, NR6A1, NUDT9, NUMB, OCLM, ODAD2, OGA, ONECUT1, OPA3, OR11A1, OR1F2P, OR2B2, OR2C1, OR2H1, OR52A1, OR7A5, OR7E24, ORC2, PACS1, PAK1, PBOV1, PCNX2, PDX1, PEX5L,
PGAP4, PICALM, PILRB, PKD1L1-AS1, PLA2G2F, POLR1HASP, PPP1R10, PRKACA, PRKACG, PRKAG2, PRO2012, PRPS1L1, RAD17, RAP1GAP, RARS2, RBMS2, RFX3, RGS14, RIMS1, RIOK3, RNF24, RPS10, RPS2P45, RPS6KA5, RRAS,
SARDH, SCAF11, SCN2B, SCN8A, SHOX, SLC12A4, SLC17A5, SLC25A30, SLC5A4, SLC6A5, SLC6A7, SMARCA2, SNTG2, SNX1, SPDEF, SSTR3, ST7L, STAM2, SUGP2, SYK, SYN2, SYNJ2, TAAR5, TAF4B, TAS2R16,
TAS2R8, TBX1, TBX4, TCFL5, TCP10L, TEK, TEKT2, TEX13B, TFIP11, THRB, TLN2, TMEM143, TMEM156, TNFSF18, TNP1, TOP6BL, TRIB1, TRIP11, TRPC2, TRPM6, TSGA10, TSNAXIP1, TSPY1, TTC21B, TTC22,
TTLL5, TUBA8, UBASH3A, UGP2, UGT2B17, USP15, USP20, VENTXP1, VPS13B, WNT16, WSCD2, XYLB, ZBED4, ZBTB32, ZC2HC1A, ZCCHC4, ZNF407, ZNF440, ZNF507, ZNF510, ZNF518A, ZNF623, ZNF7, ZNF710, ZNF79

Down-regulated or lower (300):
ITGB5, NR2F6, SS18L2, PGRMC1, OCM2, DKFZP434A062, NMUR1, PARN, TAPT1, PQBP1, MRPL42, TMEM11, ILK, PCNA, NUBP2, RASSF8, GLT8D1, IGHV5-78, JAK3, EXOSC2, KCND1, LILRP2, GFER, CDT1, RTEL1,
RPL23A, HMGN2, ATP5MG, ELOA, EXOG, GDAP1L1, ROS1, OSBPL7, PPIA, SUV39H1, PCSK7, S100A13, ZBTB25, E2F8, NUDT13, APC, C22orf31, B4GALT7, CSF1, TMEM106C, VAMP5, CELA2A, FAM3A, SCML2, ATAD5,
HOXB8, TOR1A, UTP11, STOM, UMPS, CENPS, CRHR2, KCTD15, EDEM2, SLC35B1, SDHB, SUMO1, SYNC, CD44, NDUFB1, RAB14, PIN1P1, NDUFB6, ANKRD27, ADCY8, CYP2U1, METTL13, SAA3P, ADRA1D, GNAS,
PDPR, MYBPC3, C12orf43, RHOQ, ASF1B, NTN3, ATXN2L, U2AF2, RPS25, TOMM22, TUBA1C, TUBA1B, PDS5A, SLC4A10, SVEP1, PAFAH1B2, DNMT1, TMEM97, POU3F3, NKAIN1, NDUFC1, VTI1B, SCRT1, PHLPP1, TXLNGY,
THTPA, THAP9, TM9SF1, ZNF771, PCDHA9, STUB1, YME1L1, RPL9, MED28, PYGL, MOS, CDC25B, KLHL22, GRK4, C5AR2, GTF3C1, CLPTM1, GDF11, FOXB1, CASP2, PPARA, OR10C1, SREBF2, CAPN10, TADA3,
BLVRA, SAR1A, RPL30, F12, FCN2, FBXO24, PTPRS, RAP1GDS1, CHIA, SLC22A14, ZDHHC6, ARMCX5, TSNAX, KRT38, ARFIP2, PTPRA, MLL4, ZNF205-AS1, COL4A1, AGBL5, UBL4A, DAZAP1, LOC100129648, AKR7A2, POFUT2,
ZNF76, LOC100129250, PPY2P, HMOX2, OMP, IGH, COMMD4, ARL5A, SUPV3L1, TBC1D22B, OSBP, DGKQ, NLE1, DDIT4, TRBV10-2, C11orf24, RAD51B, KIFC1, NMRK2, PWP2, AVP, RFC1, RBMX2, DYRK1A, PLIN2,
CD3G, TRMT5, MCM3AP-AS1, NPAS1, NSD1, UBE2A, PPP2CA, BAD, HCRTR1, RPN2, GET3, ZNF471, JPH2, KRT84, HADHA, RPL32, TOP3A, SLC6A6, TMEM109, DNAJC9, TMPO, PNLIP, PAPOLB, GNAT1, CYSLTR1,
UQCC1, PPP1R12A, BORCS8, IQCC, ZNF132, BTBD2, RCC1L, GRIK4, PSMD8, MYH2, YIF1B, OR10H2, GPX5, INS, TGFB1, MPZ, CD320, PPP2R3C, SCARB1, TUFM, DDT, TELO2, SMS, RPS13, GPR137B,
LFNG, NDUFAB1, NAA60, CFL1, LSM2, PHB2, NT5M, ERCC6L, GNG11, GMEB2, LDHB, RFXAP, GPR107, DNAAF2, MRM1, E2F6, RIOX1, ANKS1A, NOC2L, MRPS16, MSH4, RPSA, PPA2, SMPD1, RPS6,
RNF40, LBX1, PPP1R8, WDR18, LCP1, QRICH1, ITGB8, PPP2R5A, NDC1, CCDC85B, NAGLU, DCP2, NF2, NECTIN1, CHRNA4, EXOSC4, OR3A2, CRYGC, IAPP, PIK3R4, SIPA1, ALG12, UNC5C, DRD4, INCENP,
C2CD5, MTA2, RRAGA, ZNF484, PIGQ, GUSB, GPR85, NSD2, URI1, EML3, HEATR3, CEBPZ, ADM2, EEF1A1, TAOK2, FKBP3, MIA, SMG8, FIRRM, MRPL33, DCLRE1B, SHH, SLC16A4, CDKL5, WDR3
